Organism: Homo sapiens
Source: Enrichr library LINCS L1000 Chem Pert
Set type: genes differentially expressed after treatment with a drug or compound
Resource: https://clue.io/

Up-regulated or higher (48):
MSRB2 MME TFAP2B GREM1 SATB1 BIRC3 STAT5B LEPROT GABRP MMP9 KIF5C TRIB2 TMEM176B PROM1 CDK6 SULF1 GARRE1 TMEFF1 KRT6B GDI1 GALC ARHGEF40 CHI3L1 HOXC6 KLF7
AXIN1 OLFM4 SMAD1 ANGPT1 PPBP XYLT1 AKT3 DDX17 TRDV3 LDLR CXCL12 MACROH2A1 IFNAR1 FOXG1 PLAU PXDN SATB2 YPEL1 PALLD EDN1 H1-10 CDKN1A INHBA

Down-regulated or lower (65):
- VDAC1 (voltage dependent anion channel 1)
- RGS1 (regulator of G protein signaling 1)
- FAH (fumarylacetoacetate hydrolase)
- ME1 (malic enzyme 1)
- SYNCRIP (synaptotagmin binding cytoplasmic RNA interacting protein)
- ABCC4 (ATP binding cassette subfamily C member 4 (PEL blood group))
- RAB38 (RAB38, member RAS oncogene family)
- LMO4 (LIM domain only 4)
- NQO1 (NAD(P)H quinone dehydrogenase 1)
- LOC100505650
- EPHX1 (epoxide hydrolase 1)
- SCARB1 (scavenger receptor class B member 1)
- BNIP3 (BCL2 interacting protein 3)
- ZDHHC11 (zDHHC palmitoyltransferase 11)
- GPC3 (glypican 3)
- PRNP (prion protein (Kanno blood group))
- TACSTD2 (tumor associated calcium signal transducer 2)
- TMEM100 (transmembrane protein 100)
- NPM1 (nucleophosmin 1)
- BLNK (B cell linker)
- AKR1C1 (aldo-keto reductase family 1 member C1)
- HMOX1 (heme oxygenase 1)
- FAM162A (family with sequence similarity 162 member A)
- PSMD14 (proteasome 26S subunit, non-ATPase 14)
- OBSL1 (obscurin like cytoskeletal adaptor 1)
- AKR1B10 (aldo-keto reductase family 1 member B10)
- PLOD2 (procollagen-lysine,2-oxoglutarate 5-dioxygenase 2)
- SCD (stearoyl-CoA desaturase)
- HSPH1 (heat shock protein family H (Hsp110) member 1)
- CTSC (cathepsin C)
- PGK1 (phosphoglycerate kinase 1)
- PAX8 (paired box 8)
- HK2 (hexokinase 2)
- CPA3 (carboxypeptidase A3)
- ALDOC (aldolase, fructose-bisphosphate C)
- AKR1C3 (aldo-keto reductase family 1 member C3)
- SPAG4 (sperm associated antigen 4)
- BIN1 (bridging integrator 1)
- PSAT1 (phosphoserine aminotransferase 1)
- ALDH3A1 (aldehyde dehydrogenase 3 family member A1)
- ENO1 (enolase 1)
- MLLT11 (MLLT11 transcription factor 7 cofactor)
- IGHM (immunoglobulin heavy constant mu)
- DDIT4 (DNA damage inducible transcript 4)
- GYG1 (glycogenin 1)
- RNH1 (ribonuclease/angiogenin inhibitor 1)
- AQP3 (aquaporin 3 (Gill blood group))
- PHGDH (phosphoglycerate dehydrogenase)
- UCHL3 (ubiquitin C-terminal hydrolase L3)
- SFTPC (surfactant protein C)
- PGM1 (phosphoglucomutase 1)
- YBX3 (Y-box binding protein 3)
- FABP5 (fatty acid binding protein 5)
- AFP (alpha fetoprotein)
- SLC16A3 (solute carrier family 16 member 3)
- NR3C1 (nuclear receptor subfamily 3 group C member 1)
- HSPA14 (heat shock protein family A (Hsp70) member 14)
- ADGRG1 (adhesion G protein-coupled receptor G1)
- CLIC3 (CLIC family member 3)
- VAMP8 (vesicle associated membrane protein 8)
- SCGB2A1 (secretoglobin family 2A member 1)
- MS4A3 (membrane spanning 4-domains A3)
- SLC7A5 (solute carrier family 7 member 5)
- TARS1 (threonyl-tRNA synthetase 1)
- CD24 (CD24 molecule)

Gene set: LJP006 HA1E 24H-sirolimus-3.33
